Organism: Homo sapiens
Source: Harmonizome dataset NIBR DRUG-seq U2OS MoA Box Gene Expression Profiles
Set type: drug perturbation
Association: gene-drug perturbation associations by differential expression of gene following drug perturbation
Measurement: gene expression by RNA-seq

Increased expression (457):
GPX1, RNASEH2C, TMSB10, PHLDA2, LARP6, S100A2, NNMT, GSTP1, HCFC1R1, LAGE3, S100A6, ISG15, JPT1, SERF2, C19orf33, FTL, CDPF1, RPS2, PRDX1, DDTL, PPDPF, CCL26, GPNMB, SH3BGRL3, NAXE,
POLR2L, TIMP1, RPP21, CCT4, PHPT1, SAC3D1, TSTD1, TUBA4A, MYL12A, GPX4, IFI27L2, NAA38, BOLA2B, TMEM160, RPS19, MDK, DCXR, MZT2A, SELENOM, UBA52, ATP5IF1, C5orf46, PHLDA3, TUBB2A, MIMS2,
ATOX1, COX14, KRTAP2-3, NDUFAF3, RPS27L, NDUFB2, SUGCT, NENF, BAX, S100A10, ELOB, OST4, CCDC85B, MYEOV, RRAS, FAU, BLVRB, ROMO1, RPLP2, COX7C, TUBA1B, TP53I3, NDUFA13, SOD1, PFDN5,
PNKD, SYTL3, C1orf122, UQCRQ, RAD51C, COPS6, BDH1, MEA1, TMEM141, GAST, S100A9, PARD6G, OAZ1, RPL31, SF3B5, LCE1B, SELENOW, INSL4, BBC3, GDF15, RPLP1, TXNDC17, CD63, NINJ1, COTL1,
HRNR, PSME2, DENND10, RPS24, LCE1E, MIEN1, BEX2, CIAO2B, COPRS, CNFN, S100A4, NDUFB9, WFDC3, CREB5, RPS4X, NDUFS6, POP5, NDUFB11, NDUFA2, RHOG, RHOB, TMEM106C, TMEM256, GSTM3, PSMB3,
TUBA1A, LY6E, AKR1A1, HES6, IFITM3, ORMDL2, LRRC8A, ATP6V0B, NXN, ATP5MC1, VSTM1, RNF181, PGP, MZT2B, UBB, C19orf12, POP7, SCO2, NDUFS5, CHAMP1, NQO1, MRPL41, URGCP-MRPS24, STARD10, BLOC1S1,
FAHD2B, FKBP1A, AVPI1, NDUFB7, FTH1, UBL5, ACSS2, S100A13, MTA3, QPRT, RPL35, APOBEC3B, IER3, MRPS16, SPHK1, CIB1, CHCHD2, FAM120C, BORCS8, AKR7A2, FAM89B, COX5A, NEDD4L, JUND, MAFK,
NDUFC2, ATP5MG, PINK1, C1QTNF2, RPS13, SMIM29, SSR4, FOLR2, TUBB4B, TMEM223, FHL2, PGF, NDUFB8, DBI, IRAK1, APRT, SPANXN3, GADD45GIP1, BCL7C, RPL12, MTHFD2L, BIK, NME4, RUNX2, RPP25L,
SNRPD2, GGT1, GPS2, MT1X, RPS20, RPL11, ACYP1, PFN1, MAFA, RBCK1, RCOR3, TMEM219, TAF10, MED29, TCTA, C11orf24, COMMD5, SACK1H, PSMB4, PTRH1, UQCRC1, ETV4, CREB3L4, NECTIN4, PAGE2,
SNRPD3, SERTAD1, IFI30, FDFT1, ZNRD2, DEF8, SCAND1, CUTA, CCN2, ADCY1, SPANXB1, NOSIP, NPPB, MCRIP1, PCNA, WWOX, RPL29, GUK1, COXFA4, RPL28, MT2A, OCIAD2, NDUFA11, XAGE1A, MGST3,
RPL26, NDRG1, COX5B, HEBP2, ATP5F1E, COA3, MPC2, RPL10L, COPE, TMEM107, NUDT22, CMTM3, EI24, POLE4, EPC1, TMEM158, CYFIP2, CGGBP1, SVIP, GLS2, FBXO22, BBS7, RABAC1, KRT17, GSTO1,
RPL32, IGF1R, SCARA3, WIPF1, NBEAL1, COX6A1, PIDD1, TMEM255A, TGFBI, NME2, SYNGR1, UCP2, ARID5A, SLC25A39, AEN, MDFIC, COX4I1, TP53I11, SDC4, BEST3, UQCRH, ZNF749, WDR54, RPUSD2, PPY,
TSPAN17, MAFF, RRAD, SYCE1L, SOWAHC, NME1-NME2, RGS19, COX6B1, BLVRA, TSSK3, CSRP2, SULF2, SUN3, MRPL52, SLC25A4, SCN3B, ECH1, S100A11, BCL11B, WBP1, AKR1B1, PSMB9, BEX3, CD70, NANS,
MRPL13, FNDC4, DUSP3, CRYAB, POLR2I, C8orf82, SSH2, HELZ2, RABIF, NPL, PCMT1, ANTKMT, RPL9, C19orf81, YPEL3, ISCU, FDXR, MS4A15, VMA21, FMC1-LUC7L2, KANK3, AURKAIP1, ZNF518B, MRPL55, ALKBH7,
RPS21, NTPCR, CCDC142, TMEM179B, TMEM147, GPX3, SLC48A1, ATF3, SNTA1, ATP6V1F, UFD1, YIF1B, TMEM54, ATP5ME, SPAG4, LSM7, CST3, AK1, YIF1A, RPS8, GAREM2, REEP5, CTTN, PRDX5, FBXL15,
C11orf96, HBEGF, CHCHD1, EXOSC4, FDPS, SNRNP25, RPL36AL, MYL12B, IL32, PRADC1, STARD7, DYNLL2, TMBIM6, UBC, SEC14L2, TMED1, SLC52A1, VPS29, YDJC, TREX1, SLC25A23, ADA, FKBP1B, EVA1A, RBX1,
RPSA, POMGNT2, PTTG1, MDH2, AGPAT2, GGTLC2, LIN7B, AKAP8L, CRLF1, MARVELD1, CCDC107, TTC39C, EMP2, PSMB6, HAP1, RTL8C, RPS3A, HMOX2, DPM3, CRTC3, MMP23B, FOLR3, TRAPPC2L, HSPB8, ABHD14A,
SLC17A7, PTMS, TIMP3, MPLKIP, PPP1R14B, SCX, PSME1, SLC2A4RG, KLC3, ETFB, SERP1, TIMCC, CARHSP1, CENPW, MAP4K3, GDF7, PSMB2, NBDY, LY6K, MOSPD3, NUP85, CDA, IDH3G, MRPS26, CIB2,
TCF19, TUBB2B, CDIP1, OBSL1, RPL39L, RPS18, TRNP1

Decreased expression (672):
DHRS2, ID1, SKA2, DTYMK, HSP90AB1, EIF3C, HSPA8, PPM1G, NONO, MCM3, RBM3, DNPEP, CPNE1, CCNI, RUVBL1, IMPA2, HMGCL, DNAJC5, RPL22L1, SERPINH1, BRD9, KPNB1, CIRBP, SNRPA, TPM1,
MCM6, RAD23A, CHD4, SF3B3, RBM14-RBM4, ATF4, EWSR1, SERBP1, PABPC4, TSPAN3, AFG3L2, TUBB, PTMA, GNB1L, PRPF19, CDKN3, MYH9, XPO1, SLC7A11, TCF25, CUEDC2, HINT2, PSMD3, KRT75, UBOX5,
SMC4, HADH, COMT, CENPF, XPC, ANP32B, IMPDH2, THG1L, ANAPC7, APEX1, RAB34, CNDP2, HDGF, P3H1, TBC1D5, CCT3, ASPHD2, DNAJC11, SUPT16H, PHB2, PIF1, ATRIP, PGM1, PSMD7, STAU2,
HNRNPC, CALR, EIF6, HNRNPA2B1, DNMT1, CCDC25, TOMM40, UBTF, ILF2, PCLO, GNB1, MSRB2, TRIM16, AP3D1, MED10, NUCKS1, ARF1, NF2, BCKDHA, HNRNPAB, BABAM2, HMBS, RAB32, EFR3A, SLC1A5,
ITGA3, CDH4, ARPIN-AP3S2, HSPA4, GAS6, HNRNPK, MAGED1, STMP1, SRSF2, TRIM28, MRPL58, PHF19, ABCF2, HNRNPD, ACTG1, PPP6R2, SUN2, EEFSEC, SRSF5, PMPCA, PRR11, TRAP1, MRPL44, SNX17, ADGRE5,
SRSF3, PCK2, TXNRD1, HYOU1, ELAC2, CKAP5, KIF18B, MCM7, ARCN1, TBCD, PGRMC2, TRIP10, GSTZ1, ESYT1, PLK1, NPM1, KCTD15, SND1, DNAJB12, PES1, EEF2, C16orf95, VCL, MAPKAP1, ANKRD11,
MTHFD1, NCAPD2, GPC1, XRCC6, HSD17B4, HNRNPA1, EIF2S1, RPN1, EIF3B, SFTPA2, CDC123, SLC12A7, GATB, FSTL1, NFYC, FUS, KTN1, CDCA8, NAA20, CCT7, FADS2, POLR2H, USP5, HSPA1A, SCD,
IPO4, BOD1, HAUS4, CCNY, NOB1, HNRNPF, KCNN4, RNF187, TSR1, MOGS, SMIM19, HOXA7, ADD1, HSP90B1, MKI67, POLA2, SSR1, IPO9, MTHFD2, NOL6, KIF2C, METAP2, UBE2C, COL12A1, CFDP1,
EEF1A1, HSPA5, LAMA5, THY1, LMAN2L, MRM3, GLI2, RBM10, NAT10, RPL18, HDAC1, CDKAL1, STIP1, BMS1, FKBP4, FNBP4, CHMP1B, CLTC, GPC6, RTF2, ILF3, HSPBP1, RWDD1, SHC1, MED24,
TKFC, CHCHD5, EPHB2, DAG1, KHDRBS1, PEX14, MCM5, IGF2BP2, TACC3, MAN1B1, RTCB, SNRPB, GGA3, EDN2, PMVK, MELK, SERPINB6, MRRF, SPACA6, ARFRP1, XRN2, CLSTN1, ZC3HAV1, CAV1, DDX54,
CDC42BPA, SYVN1, CYB5D2, CDC27, UBAP1, MED6, LAMTOR1, SNRNP200, TRIM44, RBFOX2, TPX2, LIMS1, PRPF31, CS, EEF1A2, PPP6R3, POFUT1, PDCD11, TMEM187, KDELR1, ACBD6, EPHB3, TXNRD2, C1orf198, PUS1,
POGZ, FARSB, DHX38, P4HB, ELAVL1, HEMK1, DDX56, RUFY1, TMED2, ERI3, NPRL3, GADD45B, HNRNPDL, DDB1, WDR46, PYGB, DNAJB1, SRSF4, TMX2, POLD1, PKM, NAPRT, XPNPEP3, PPP4C, ENO1,
CDK14, ATP6AP1, RHOA, AXL, HNRNPU, PCBP1, RBMS3, TLN1, SLC25A3, KPNA2, CD99L2, SMG9, SPARC, FES, COG4, LARP4B, MCAM, TNFRSF1A, CDCA4, DDX3X, APMAP, SDK1, MRPL37, PRKAG1, TAFA5,
BAZ1B, HDDC2, LARP1, WDFY3, NAA30, UBL4A, MAP2K5, MRPL12, WNT5B, NRAS, SRD5A3, HUWE1, MCRS1, ZBTB5, COL6A2, HEATR1, DHRSX, SMC1A, CLSPN, LAPTM4B, TMCO1, SRSF1, KIF20A, PFKP, FAM120B,
PRPF8, COQ2, BRD2, USP40, USP9X, VPS39, PDAP1, HNRNPH3, NFYA, DRG2, RBM4, MTHFD1L, DLGAP5, TPGS1, SREBF1, CANX, HENMT1, MTG1, DYSF, PTPRG, LSM1, AURKA, DUS2, RBM5, VDAC1,
PARD3, DDIT4, PGLS, INTS11, SMARCA4, DCBLD2, GPR176, EIF4EBP2, PPP2R1A, CDC20, SRSF9, MESD, NCBP1, KIF5B, TMSB4X, AACS, DHX9, TRPC4AP, AHCY, C9orf78, DKC1, MAP3K20, SHMT2, TGOLN2, PSRC1,
FZD2, GANAB, RNF103-CHMP3, NAGLU, PTOV1, PDPR, MRPS18B, TMED10, RRM2, ARFGEF2, GALNT17, RANGAP1, SETD2, HEBP1, MROH1, ZMIZ2, MAP7D1, SSRP1, CSNK1D, NRDC, AGO2, UBE2E2, COX10, ATF6, ACTN4,
MYOM2, WNT6, AHNAK, SMG1, POLR2J, CTSL, SPOUT1, APLP2, MEF2B, POTEF, PRC1, VDAC2, PLCXD1, WDR1, TUBGCP2, ARL6IP1, XPO5, ATAD3B, MAP4, NFE2L1, CSNK2A2, LMBR1, CTSB, MAEA, AAR2,
COX15, ICE2, SF3A1, CHRAC1, ATP6V0C, TRIP13, SRP72, ANP32A, RNF2, PRKCA, DGCR8, BYSL, CREB3L1, DYM, ZNF446, NSMCE1, NADK2, NAT9, ANP32E, CD164, CDH2, KAT14, TYSND1, PFDN1, PICALM,
DTD1, SLC38A10, EIF4A2, WASHC5, GEMIN8, DYNLT1, ENOPH1, VAMP3, HSPD1, MAP1B, SFPQ, EEF2KMT, PDZD2, LAS1L, SUMF1, RNF135, DBN1, SUV39H1, PLEKHG3, YOD1, SLC35F2, ERBIN, LTBP3, KIF11, TRIP12,
GNL3, NAP1L4, UBAC2, CSKMT, THEM6, ACTR1B, RAB7A, TOP3B, IMP4, STRADA, TRIO, MID1IP1, TRA2B, AKIP1, RPL13A, GUF1, CPNE2, UBA1, COL4A2, ARHGAP11A, ASXL1, USP22, FTO, PXDN, ACAD9,
PCDHB11, SCMH1, PSAT1, LONP1, ARID1A, SPSB3, NCSTN, CRTAP, HM13, TLCD3A, FRMD5, SFT2D3, IKBKG, CCNQ, COG2, SLC25A15, TASOR, EIF2S3, RRP1B, NT5C2, FBXW4, MED16, DAGLB, GLG1, YLPM1,
RAB2A, CLPTM1, MN1, GIPC1, CCT6A, TMEM203, CMTM8, DGCR2, YWHAE, AHCYL1, C15orf61, ACTR3, NMNAT1, LONP2, HSPA9, TTF2, NCAPH, CAP1, FTSJ3, TXN2, DHX36, SAMM50, DNAJA3, SNX2, TOP2A,
UBE2I, CHEK1, EIF5AL1, GNS, EBNA1BP2, CD151, COL1A1, ST13, SAP30BP, GPATCH4, PWWP2A, ARL2, APBB2, POMT1, CNPY4, TXNDC15, SYNCRIP, QKI, CCNL2, RRBP1, TBC1D7, MMP2, NUBPL, RNPS1, NDUFA10,
NPDC1, PAICS, POLDIP2, COMMD3-BMI1, MRPS34, HNRNPR, SLC2A11, AP1M1, SDF4, KLC1, FAM171A1, SLC5A6, TMED9, LBHD1, ATP6V0D1, TAF12, PRAME, C9orf85, VPS52, CBY1, SNTB2, PRIMPOL, LAMP1, SON, GOT2,
PIGU, ABHD2, SLC35A5, NGLY1, DDX39A, ZFAND3, MRPS27, MCCC2, HERC2, DDX42, SCLT1, NUBP2, ZKSCAN1, DAND5, CNOT7, DZIP3, DCTD, KIF23, HACD2, PACSIN2, ACO2, CENPL, CUEDC1, SDF2, GMPR2,
VGF, SART3, TIMMDC1, MICU1, UBE2V2, TUFM, COL16A1, PHGDH, INTS4, UBLCP1, GDI2, SAFB, NAP1L1, KPNA1, TOE1, B4GAT1, ETS2, SEC11A, HNRNPA0, CHAC1, PGAM4, PYCR1

Set: CC-03-PW00_0.1uM
Dose=0.1uM, (S)-1-(6-Chloro-1-isobutyl-3,4-dihydro-1H-pyrido[3,4-b]indol-2(9H)-yl)-3-(4,4-difluoropiperidin-1-yl)propan-1-one, Antimicrobial;Inhibitor of pyrimidine biosynthesis targeting DHODH (Novartis, 71553607)
Link: https://pubchem.ncbi.nlm.nih.gov/compound/71553607
